# Naive Primed Pluripotent States GSE93241 3

Organism: Homo sapiens
Source: Enrichr library RNAseq Automatic GEO Signatures Human
Set type: genes differentially expressed between conditions of a GEO RNA-seq study

Up-regulated or higher (250):
RBM33 ZC3H4 ZNF609 LINGO1 ARHGEF10 MPRIP ITGAM DCHS1 SH2B1 SERTAD2 SSH1 SETD1B RPS6KA3 CALB1 CDKL5 HHLA1 MT-ATP8 TPTEP1 STK35 PTGFRN AFF4 YLPM1 CDK12 KIRREL1 POLE
FOXK1 MTATP6P1 BRD4 CRYBG2 POM121C ABHD12B CECR2 ABHD2 KIAA1217 TASOR2 DACT2 LATS2 MTCL1 PFKP HDAC4 SLC25A23 BCL9 SRCAP POU2F1 GABRB3 SREBF2 MSL1 KMT2C RRBP1 XIAP
CELSR3 DNAJB6 TFE3 PAX5 JARID2 SPEN TRRAP DAG1 ELAVL3 RBBP6 PPARGC1B PDHA1 MAGI1 ADGRG2 MAML1 KMT2B ABL1 PHLPP2 RP11-240B13.2 ANKRD40 SACK1H SEC16A QKI PIP4K2A ZNF652
CLN8 ZNF318 CREBBP PCNX3 ATN1 CRTC3 C4orf51 ZMIZ1 PLXDC2 KDM3B MAP3K4 AHNAK TRIO USP6NL EP300 BCL9L PPP1R3B NCOR2 HCFC1 SHROOM2 UBN2 NET1 PTPRK NFAT5 CBL
CHD7 WAC ECHDC1 GABRP ARID1A REXO1 ANK2 HERC2 PRRC2B KMT2A VPS13D CREB3L2 MT-CO3 AGO2 SIPA1L3 TCF20 WIPF2 FLNC WDR81 ARHGAP32 ATXN3 MID1 PRKCQ ARHGAP21 RAD54L2
NHSL1 SRRM2 HIC2 EP400 RREB1 SH3PXD2A ZCCHC14 MT-ATP6 MDN1 CAPN15 AFDN MED13L PIP4K2B HPSE2 RNASET2 ZZEF1 DLG5 POM121 PTPN14 NSD1 FAM171A1 NPIPB4 CYTH3 FGD1 ANKRD52
KMT2D PRAME EPPK1 AFAP1 ZNF646 SPTBN1 RNF157 BCLAF3 TULP4 INTS6L CMIP LARP1 PLPP2 ARID1B PRPF8 TTBK2 TICRR HTT RP11-618P17.4 ABCD1 CLEC16A LRRK1 ANKRD11 AGAP1 EIF4G1
TLN1 GTSF1 SEMA6A TNRC6B MLLT10 CD53 BRWD3 STAM MGRN1 RAPH1 ARID3B PIP5K1C ARHGEF5 CAMSAP1 EXTL3 ERC1 TRIM71 IFI16 HUWE1 EIF2S3 TBL1X TNRC6C CRAMP1 KDM2A HECTD4
CIC FBXL18 NEO1 BPTF KLF13 ZC3H7B VCX3A PRMT2IP FAM168B BCR ZBED4 INSR PLEC ZNF445 AMER1 NDST1 AKAP13 RP11-797H7.1 CTSF POLR2A MTCL2 PRR12 PDPK1 MFHAS1 MICAL3
ZNF462 KCNC3 BAZ1B CASKIN2 RBM17 ADGRL1 SETD5 SHROOM3 MYO9B UBR4 SUGP2 ATP10A TRIM22 LARP4B USP36 FERMT1 ABL2 FGFR2 LMTK2 TNRC6A CGNL1 ABTB2 GTF3C1 CLASP1 SLC44A3-AS1

Down-regulated or lower (250):
CHGA, DPY30, DTD2, FCF1, SLX9, ADA, ITLN2, AL928654.7, SPINK5, RHOV, SCCPDH, ADM, AURKAIP1, POP5, ARG2, NOC4L, ORMDL2, GEMIN2, SLC2A5, HLA-F, UBR7, PSME1, BRMS1L, PER3, PDCD2L,
IFT46, PARP2, DNMT3L, MRPL51, AP4S1, RAB2B, MRPL39, P2RX4, AGPAT2, IFT43, TTC5, NUBPL, EBNA1BP2, CCT8, MDP1, VRK1, ZC3H14, GSTZ1, CYBA, SCFD1, GART, CTH, SLC12A3, TPRKB, SPART,
CINP, APEX1, COX16, LIN52, ZNF90, HLA-A, ROPN1B, CDCA4, C14orf119, TMEM144, PSMC1, WDR25, RPL36AL, ASMTL, DGCR6L, ABCD4, ERH, RPL22, ZWILCH, C19orf33, PSMA6, AAMP, SDC4, SPARC, ZNF723,
MIS18A, SEM1, KLHDC2, TXN, PIN4, UROD, REEP5, NOL7, PNP, MRI1, JDP2, TDP1, FKBP3, MRPL52, TEDC1, EIF3C, ZWINT, GEMIN6, SETD3, EFCAB11, ATP5MJ, CALM1, SLC38A5, DDX24, METTL17,
RARS1, HSP90AA1, TAGLN2, RP11-347H15.5, TTC8, HPD, CR1L, AC078899.3, TMED10, TAF9, RER1, PRORP, AC007325.4, SUPT16H, SRM, CHMP4A, PLTP, ATAD3B, ILF2, PSEN1, MRPL20, MMACHC, SLIRP, DLK1, METTL3,
IK, FRG1, TRAPPC6B, PSMB6, PPCS, RAB15, DAD1, OAT, MARCHF11, HNRNPH2, CRIP1, NOC2L, VTI1B, NGDN, WDR89, PPP2R3C, GGCT, OSGEP, FUT8, RPGRIP1, RASIP1, PLS1, DGLUCY, SOD1, NEDD8,
EEF1DP2, CD9, SIVA1, HSPA2, CPSF2, ACOT13, SNF8, ZNF597, RPP21, SEC61G, TTC38, WARS1, GOLGA5, CRIP2, ACOT4, TRH, EGLN3, GFUS, PRMT5, POTEJ, PRPF31, IRF7, SRP54, S100A13, CTD-2554C21.2,
TMEM37, PUSL1, NFKBIA, ZNF610, SNX6, KLHL28, EIF2B2, BECN1, SNX5, RFC5, GMPR2, BAZ1A, S100A14, HEATR5A, HSD17B8, PIP4P1, SYNGR4, PPP2R5C, ZNF595, NDRG2, SNRPF, TRAPPC4, HACL1, LGMN, EAPP,
ANXA2, MRPL17, SNRPD1, ALKBH1, COMP, VIPAS39, COQ6, PNPT1, PSMB5, KRT16P1, PYGL, ATG3, XRCC3, CREG1, HAT1, EIF2S1, ERG28, ABHD4, GCAT, ZMAT2, FTSJ3, MYO1G, LIAS, RDH11, KRT16P3,
RASD1, NDUFV3, BCAS2, ELF3, RDH12, CENPU, ZNF486, USP4, CKB, DDX1, S100A16, UBXN1, HLA-C, CFD, ENO2, CHURC1, PRSS21, NDUFB8, CCDC28A, GLOD4, CBR1, ISCA2, GTF2A1, ZNF28, MSLN

Study: GSE93241
